SMC3 KD human GSE38252 sample 2862
Homo sapiens, Enrichr library Gene Perturbations from GEO

Study: GSE38252
Set type: genes differentially expressed after knockdown, knockout, mutation or overexpression of the named gene
Resource: http://www.ncbi.nlm.nih.gov/geo/

Up-regulated or higher (325):
BMPR2, YPEL5, CST3, RNU1-28P, TNFRSF12A, NRBP2, PCMTD1, OSBPL10, PPP1R2, PREX1, MAL2, ARPC5, MPZL2, ARHGEF35, DOCK11, CLDN12, VGLL4, NUDT14, LOC100130452, IGF2R, WASHC3, SPG11, COBLL1, CCDC92, ANXA3,
ISG20, RTL8C, PRSS22, BST2, SLC31A2, PPP1R15A, DRAM1, KDM5B, NOP53, RAB5B, RND3, MT2A, WIPI1, HPS3, ARHGAP12, WSB2, ZYX, KLHL36, HELZ2, POLR3GL, KLF2, RIN2, CASTOR3P, PLEKHF2, BIK,
RNU4-2, RAP2A, DUSP1, PTGER4, KRT81, TDRD5, BCAS1, DCP2, SVBP, CGN, CCDC90B, AMTN, ACAT1, MYLIP, HLA-E, GPR137B, RNVU1-18, TMCO1, LRP11, MT1A, THBS3, TXNIP, RIPOR1, LRP10, SH3YL1,
ZNF433, GSTK1, RAB9A, TEAD3, LGALS1, ADM, TPK1, IFIT1, IFI6, FAM199X, CREB3L2, MTMR11, IRF7, PPIC, SH3D19, STAG1, IFIH1, SALL4, TUBB2A, CPE, TRAM2, MAP3K14, RAB3GAP1, NPNT, NRP1,
SLC44A2, DHRS7, CRYZ, ZNF277, LIMA1, IDH1, TINF2, PIK3C2B, URGCP, LYPD3, PRSS8, MXD4, MARF1, EIF2AK2, ID1, RHOC, CYP1B1, TRAM1, CYSTM1, ACAD11, CAP2, ABCC5, AKTIP, CRISPLD2, PRRT3,
SIPA1L3, RNVU1-7, SLC9D1, PROM2, DDIT4, SASH1, TMC4, UGDH, RAB32, SCARB2, FAT1, DUSP23, SLC2A10, COPG1, ENPP5, SHTN1, RAB33B, PJA2, RNU1-3, CDH3, GOLPH3L, BCL2L2, TUBB3, BTG1, APLP2,
STX7, LMO4, IFNGR1, RRAS, LITAF, WDSUB1, STAT2, TENT2, UBE2E2, FBXL3, MIR877, LPCAT3, HDGFL3, GLMP, PAM, PNPLA8, EFNB2, CSRP1, ZMYM6, WDFY1, BCL2L1, ELMOD3, SYCP2, BORCS7, TNS3,
HMGCL, NQO1, TMTC2, S100P, HACD1, CMTM8, GPR160, MAP1LC3B, GGPS1, TMED5, ACAA2, LAMC1, PARP10, ID3, RNU6-15P, ATOSA, STAT1, DMXL1, CADM1, PTPN12, SERPINB1, PPM1H, HEBP2, SUCLG2, SUMF1,
KLF6, BAMBI, ERLEC1, PDGFC, ZNFX1, KLHDC2, CRACDL, BCLAF3, PYGL, RNU1-1, S100A11, FNBP1, TP53INP1, RAPGEF2, CMBL, MX1, TUFT1, CITED2, TSPAN31, NPDC1, TDRD7, S100A10, BMI1, TAOK3, NFIB,
CHMP4C, C19orf33, IL13RA1, SHFL, ARHGAP21, NPC2, PLEKHA5, DENND11, RNU6-1, HMGN4, YPEL3, NCSTN, RNF103, EPAS1, SLC41A2, TGOLN2, OPTN, MYO5A, ANXA4, RIPK2, RNASEL, PPCS, IGSF3, ABCA1, ZNF83,
ZNF467, IFI35, KLHL24, MT1X, CAMK2G, WASL, SCPEP1, JDP2, PPL, MATN3, ID2, PARP9, SELENOP, TACSTD2, DENND10, ZDHHC7, FAM174B, ARHGAP18, CCNG2, RCAN1, GALNT7, FEZ2, ATP6V0E2, RBM47, ADIRF,
SNORD3D, TAP1, CEP15, CCN2, SLC35A1, ALCAM, MT1F, GRAMD4, ANKIB1, ISG15, RFTN1, IRF9, MYL12A, KIAA0513, CBS, COBL, POGLUT3, ARL2BP, VAMP5, PDP1, INPP4B, EIF2AK3, YIPF3, ZNF75A, SNX3,
RN7SK, VPS9D1, PSAP, LAMB2, S100A6, SLC2A6, MANBA, SLC66A3, HES4, USH1G, MGST3, LPP, TMEM150A, ALDH1A3, CIB1, FGD3, CYP1A1, CLIC3, CCNG1, TGFB3, EFHD1, CCDC120, GRAMD2B, NUAK1, ENPP4

Down-regulated or lower (275):
AAMP, ABCE1, ACKR3, AIMP2, ASCL1, ASNSD1, ATAD2, AUNIP, BCL2L12, BOP1, BRCA1, BRIX1, BYSL, C1QBP, CA12, CA2, CALM1, CBX5, CCDC86, CCNB1, CCNF, CCT2, CCT3, CCT6A, CCT8,
CDC20, CDC45, CDCA5, CDK1, CDT1, CEBPZ, CENPN, CENPW, CHCHD4, CITED4, CKS1B, CKS2, CMSS1, CRABP2, CSE1L, CTSD, CYB5R3, DCAF13, DCK, DCTPP1, DDIAS, DDX10, DDX21, DEGS1, DEPTOR,
DHRS2, DHX33, DKC1, DLGAP5, DNAJC9, DSCC1, E2F2, E2F6, EAF1, EBNA1BP2, EGR1, EIF2A, EIF4A1, EIF5B, ELF3, ELP2, ESR1, EXOSC2, EXOSC9, FAM216A, FANCI, FEN1, FJX1, GAL, GEMIN2,
GEMIN4, GFRA1, GINS3, GLA, GLO1, GLUD1, GOLT1B, GPN3, GTPBP4, H1-2, H19, H2AC19, H2AC20, H2AC25, H3-4, H3-5, H4C11, H4C3, H4C5, HACD2, HADH, HAUS7, HEY2, HNRNPA1P10, HNRNPA1P33,
HNRNPAB, HNRNPCL2, HNRNPH3, HSBP1, HSPB8, IER3, IGFBP4, IGFBP5, ILF2, IMP4, IPO11, KANSL2, KCNF1, KIF20B, KPNA2, LANCL1, LEPROTL1, LOC390956, LOXL4, LRP3, LSM6, LTV1, LXN, LYAR, LYPLA1,
LYRM1, MAD2L1, MAK16, MAP6D1, MAPK6, MAT2A, MCM10, MCM2, MCM3, MCM5, MCM6, MIR503HG, MRPL12, MRPS2, MYB, MYBL1, MYC, MZT1, NAB2, NAT10, NCAPG, NDUFAF2, NHERF1, NHP2, NIP7,
NME1, NOC3L, NOLC1, NOP16, NOP56, NRIP1, NSMF, NUCLEOLIN, NUDC, NUP35, OLFM1, PA2G4, PAK1IP1, PBK, PDSS1, PDXP, PEX5, PITX1, PLK4, PMAIP1, POC1A, POLQ, POLR2F, PPP1R3C, PRELID1,
PRICKLE4, PRIM1, PRMT3, PRMT5, PRPF4, PSMG1, PTTG1, RAB22A, RAB31, RAB5IF, RAD51AP1, RAD51C, RANBP1, RAPGEFL1, RASGRP1, RBM24, RCC2, RCL1, REEP5, RET, RFC3, RHOBTB3, RHPN2, RNF44, RNU5A-1,
RNU5D-1, RPA2, RPL29, RPP40, RPS21, RRM1, RRS1, RSL1D1, RUMY4, SAR1A, SLC16A9, SLC25A10, SLC2A1, SLC35A5, SLC39A6, SLC7A5, SMC3, SMS, SNAPC4, SNAR-A1, SNHG1, SNHG15, SNHG9, SNORA12, SNORA19,
SNORD36A, SNORD80, SNRPA1, SOWAHC, SPC25, SPTSSA, SRSF2, SRSF7, SRSF8, STK26, SUPT16H, SURF6, TAF4B, TDG, TENT5C, TFB2M, TFDP1, TFF1, TFRC, TGIF2, THBS1, TIMELESS, TIPIN, TK1, TOMM40,
TOMM5, TOMM6, TOPBP1, TPD52L1, TPI1P2, TPX2, TRIP13, TRMT1, TSEN2, TSKU, TTC27, TTF2, TTK, TUBA3D, TUBA3E, TYMS, UBE2T, UBQLN4, UTP4, VPS26A, VPS9D1-AS1, WDR12, YBX1, ZNF689, ZNF770
